# CPC008 A549 6H-ncgc00241077-01-10.0

Organism: Homo sapiens
Source: Enrichr library LINCS L1000 Chem Pert
Set type: genes differentially expressed after treatment with a drug or compound
Resource: https://clue.io/

Up-regulated or higher (95):
ADSL, AGER, AHCYL2, ALG8, APOOL, ASS1, ATOSB, ATXN10, ATXN2L, B9D2, BCKDHB, C11orf71, C2orf72, CADM4, CARMIL1, CCDC59, CCDC91, CD164, CD44, CDH6, CDIP1, CIB2, CNOT3, CNOT8, COCH,
COPS7B, COPS8, COPZ1, CPSF7, CSNK1A1, CTRB2, DCAF11, DLEC1, DNASE2, DOCK2, DOCK6, DOCK9, DPT, EI24, ELOC, ERC2-IT1, ERG, FBXL8, GORASP2, GTF2E2, HUNK, ID3, ID4, IER3IP1, IFI44L,
IL12A, IL22RA1, ITGA7, ITGB4, ITPR1, JUN, KLHL20, KRT31, KRT4, LAMB4, LASP1, LDOC1, LEPR, LHFPL6, LILRB3, NEU2, NOS2, NR0B1, NR0B2, NR3C1, NR3C2, NR4A3, NVL, ODR4, PCLAF,
PDIA5, PHC1, PIGF, PLEKHJ1, PROM1, PTPN21, PTPN22, RASGRP2, RENBP, RNH1, RREB1, SHTN1, TCF12, TM4SF1, TMEM161A, TOX4, XBP1, ZNF355P, ZNF821, ZNF83

Down-regulated or lower (143):
- PTK2B (protein tyrosine kinase 2 beta)
- ZSCAN12 (zinc finger and SCAN domain containing 12)
- ZP2 (zona pellucida glycoprotein 2)
- JMJD6 (jumonji domain containing 6, arginine demethylase and lysine hydroxylase)
- SGCB (sarcoglycan beta)
- JADE2 (jade family PHD finger 2)
- ABCF1 (ATP binding cassette subfamily F member 1)
- PLSCR3 (phospholipid scramblase 3)
- EPHA3 (EPH receptor A3)
- ARID3B (AT-rich interaction domain 3B)
- CROCC (ciliary rootlet coiled-coil, rootletin)
- B3GALT1 (beta-1,3-galactosyltransferase 1)
- DNAJA3 (DnaJ heat shock protein family (Hsp40) member A3)
- TMCO1 (transmembrane and coiled-coil domains 1)
- STAT3 (signal transducer and activator of transcription 3)
- BCAM (basal cell adhesion molecule (Lutheran blood group))
- COL9A1 (collagen type IX alpha 1 chain)
- ZNHIT2 (zinc finger HIT-type containing 2)
- GHITM (growth hormone inducible transmembrane protein)
- LIPA (lipase A, lysosomal acid type)
- CX3CR1 (C-X3-C motif chemokine receptor 1)
- SFN (stratifin)
- BTBD7 (BTB domain containing 7)
- AMACR (alpha-methylacyl-CoA racemase)
- AHR (aryl hydrocarbon receptor)
- ABCA1 (ATP binding cassette subfamily A member 1)
- USP14 (ubiquitin specific peptidase 14)
- DMAC2L (distal membrane arm assembly component 2 like)
- AGPAT4 (1-acylglycerol-3-phosphate O-acyltransferase 4)
- DCAF13 (DDB1 and CUL4 associated factor 13)
- CHST2 (carbohydrate sulfotransferase 2)
- CASP3 (caspase 3)
- ESR1 (estrogen receptor 1)
- POLR1HASP (POLR1H antisense, pseudogene)
- ICAM3 (intercellular adhesion molecule 3)
- PSMD2 (proteasome 26S subunit ubiquitin receptor, non-ATPase 2)
- EGFR (epidermal growth factor receptor)
- FOXO4 (forkhead box O4)
- EDNRB (endothelin receptor type B)
- RFPL2 (ret finger protein like 2)
- ERAP1 (endoplasmic reticulum aminopeptidase 1)
- CALU (calumenin)
- CCN2 (cellular communication network factor 2)
- ZNF84 (zinc finger protein 84)
- RAC2 (Rac family small GTPase 2)
- PCM1 (pericentriolar material 1)
- NNT (nicotinamide nucleotide transhydrogenase)
- BHLHE40 (basic helix-loop-helix family member e40)
- EED (embryonic ectoderm development)
- DPP6 (dipeptidyl peptidase like 6)
- RHOV (ras homolog family member V)
- EML3 (EMAP like 3)
- SPR (sepiapterin reductase)
- BRD4 (bromodomain containing 4)
- COPS7A (COP9 signalosome subunit 7A)
- CLCN4 (Cl-/H+ antiporter 4)
- APEH (acylaminoacyl-peptide hydrolase)
- ARHGAP32 (Rho GTPase activating protein 32)
- CCR9 (C-C motif chemokine receptor 9)
- ZPBP (zona pellucida binding protein)
- KIF14 (kinesin family member 14)
- PAN2 (poly(A) specific ribonuclease subunit PAN2)
- HDGFL3 (HDGF like 3)
- DNM1 (dynamin 1)
- ELAVL1 (ELAV like RNA binding protein 1)
- ALOX12 (arachidonate 12-lipoxygenase, 12S type)
- ZNF586 (zinc finger protein 586)
- SPEN (spen family transcriptional repressor)
- FFAR3 (free fatty acid receptor 3)
- ZNF93 (zinc finger protein 93)
- GALNT7 (polypeptide N-acetylgalactosaminyltransferase 7)
- DDX19A (DEAD-box helicase 19A)
- FLAD1 (flavin adenine dinucleotide synthetase 1)
- PTPRA (protein tyrosine phosphatase receptor type A)
- YKT6 (YKT6 vesicular SNARE protein)
- CLN8 (CLN8 transmembrane ER and ERGIC protein)
- GFPT1 (glutamine--fructose-6-phosphate transaminase 1)
- ZSCAN16 (zinc finger and SCAN domain containing 16)
- MYRF (myelin regulatory factor)
- COL9A2 (collagen type IX alpha 2 chain)
- HFE (homeostatic iron regulator)
- PSME2 (proteasome activator subunit 2)
- HLA-B (major histocompatibility complex, class I, B)
- ZZEF1 (zinc finger ZZ-type and EF-hand domain containing 1)
- ZYX (zyxin)
- ZNHIT1 (zinc finger HIT-type containing 1)
- ZRSR2 (zinc finger CCCH-type, RNA binding motif and serine/arginine rich 2)
- CCND3 (cyclin D3)
- NOSIP (nitric oxide synthase interacting protein)
- NR1I2 (nuclear receptor subfamily 1 group I member 2)
- NUSAP1 (nucleolar and spindle associated protein 1)
- AMDHD2 (amidohydrolase domain containing 2)
- ABLIM1 (actin binding LIM protein 1)
- DYNLT1 (dynein light chain Tctex-type 1)
- APOM (apolipoprotein M)
- ZNRF4 (zinc and ring finger 4)
- ARPP19 (cAMP regulated phosphoprotein 19)
- CTRL (chymotrypsin like)
- SH3BP5 (SH3 domain binding protein 5)
- ZNHIT3 (zinc finger HIT-type containing 3)
- ZNHIT6 (zinc finger HIT-type containing 6)
- ELAC1 (elaC ribonuclease Z 1)
- CGGBP1 (CGG triplet repeat binding protein 1)
- HTATSF1 (HIV-1 Tat specific factor 1)
- FKBP4 (FKBP prolyl isomerase 4)
- SPOCK3 (SPARC (osteonectin), cwcv and kazal like domains proteoglycan 3)
- FLOT1 (flotillin 1)
- DKC1 (dyskerin pseudouridine synthase 1)
- SDHB (succinate dehydrogenase complex iron sulfur subunit B)
- CHI3L1 (chitinase 3 like 1)
- ANXA5 (annexin A5)
- DAP (death associated protein)
- AQP4 (aquaporin 4)
- SKIC2 (SKI2 subunit of superkiller complex)
- ZNF783 (zinc finger protein 783)
- AGPAT3 (1-acylglycerol-3-phosphate O-acyltransferase 3)
- FAM149A (family with sequence similarity 149 member A)
- GRIN1 (glutamate ionotropic receptor NMDA type subunit 1)
- ARHGAP25 (Rho GTPase activating protein 25)
- CHD3 (chromodomain helicase DNA binding protein 3)
- ANGPTL2 (angiopoietin like 2)
- SORBS3 (sorbin and SH3 domain containing 3)
- ANKRD10 (ankyrin repeat domain 10)
- DEPDC5 (DEP domain containing 5, GATOR1 subcomplex subunit)
- ATXN7L1 (ataxin 7 like 1)
- ATG12 (autophagy related 12)
- NMT1 (N-myristoyltransferase 1)
- CHAC1 (ChaC glutathione specific gamma-glutamylcyclotransferase 1)
- FDFT1 (farnesyl-diphosphate farnesyltransferase 1)
- PSMA7 (proteasome 20S subunit alpha 7)
- ACVRL1 (activin A receptor like type 1)
- ZNF79 (zinc finger protein 79)
- APLP2 (amyloid beta precursor like protein 2)
- STAT5B (signal transducer and activator of transcription 5B)
- ATP6V1C1 (ATPase H+ transporting V1 subunit C1)
- ZNF839 (zinc finger protein 839)
- PSPH (phosphoserine phosphatase)
- HEMK1 (HemK methyltransferase 1, mitochondrial release factors N(5)-glutamine)
- KLHL21 (kelch like family member 21)
- AGL (amylo-alpha-1,6-glucosidase and 4-alpha-glucanotransferase)
- BTG3 (BTG anti-proliferation factor 3)
- PLSCR4 (phospholipid scramblase 4)
- ASMTL-AS1 (ASMTL antisense RNA 1)
